Organism: Homo sapiens
Source: Harmonizome dataset CMAP Signatures of Differentially Expressed Genes for Small Molecules
Set type: small molecule perturbation
Association: gene-small molecule associations by differential expression of gene following small molecule perturbation
Measurement: gene expression by microarray

Increased expression (99):
ACP3, ACTL8, ADCY7, AP1S1, APOBEC3G, APOC1, ARHGEF17, ARL4C, ATOSB, C10orf95, CALML3, CAMK2B, CAMSAP1, CCL19, CDON, CENPO, CHAC1, CLEC11A, COL11A2, CSF1, CSTF2T, DCAF1, DEAF1, DEF6, DIXDC1,
DMBT1, DOK1, EFNB3, ELOVL2, FN1, GRB10, GREB1L, GSN, HIGD2A, HPCAL4, HPX, HRK, HUWE1, ICAM1, IL1RAP, IL24, IMPG2, INKA2, INPP1, ITGA4, JADE2, KCNMB2, KLHL20, KLRG1, LAMP1,
LARP7, LEPR, MAP2, MAP2K5, MARK4, MT1G, MTHFD2L, OGFR, OR7E24, PARVA, PDK1, PIP5K1A, PLAT, PPP5C, PRB1, PRR4, PRSS53, PSAT1, RHBDL1, RTN2, SAFB, SIPA1, SLC67A1-AS, SOCS6, SOX2,
SPAG8, SPON1, SSX3, SYNJ1, SYT13, SZT2, TBC1D29P, TJAP1, TM4SF1, TMEM8B, TRIM38, TUBA3C, UBXN1, USB1, VIPR1, WLS, WNT6, XIAP, XRCC4, ZBTB7A, ZNF177, ZNF639, ZNF783, ZNF79

Decreased expression (99):
ADAT1 ANKRD40 ARID4A ARL4A ATM AXIN1 BRIP1 CASD1 CCDC88C CCNO CCNT1 CCP110 CEP170B CHKB CNNM1 CRABP1 CRYBG3 CST6 DDX31 DENND4A DNMT3A DYNC2H1 EFHD2 EIF2S3 FBXO31
FER FIP1L1 FOXRED2 GATC GID4 GINS4 GLS2 GMCL1 GNG4 GPRASP3 GTF2H3 GUSBP3 HLA-J HMGB3 HOOK1 IDI1 IFT22 IRAK4 JMJD1C LANCL2 LIN7B LINS1 MAP3K20 MBTD1 MSMO1
MXD3 NEK11 NPFFR1 NPIPB3 NUS1P3 PHACTR4 PIBF1 PITPNM1 PLA2G3 PLEKHO2 RBL1 RBM41 RFWD3 RNASEL RPRM S100A4 SHPK SIDT1 SMG1 SMPD2 SP1 SSR3 SUZ12P1 SYTL2 TBX19
TESC THNSL1 TMEM183A TRAF6 TRAPPC14 TRIM16 TRMT13 TRMT2B USP20 VEGFB VGF WDR76 WWC2 XRCC2 ZBTB3 ZNF107 ZNF324 ZNF428 ZNF430 ZNF468 ZNF552 ZNF652 ZNF721 ZNF74

Gene list: dipyridamole-1517
